iohexol-2461
Homo sapiens, Harmonizome dataset CMAP Signatures of Differentially Expressed Genes for Small Molecules

Set type: small molecule perturbation
Association: gene-small molecule associations by differential expression of gene following small molecule perturbation
Measurement: gene expression by microarray

Increased expression (99):
CDH2, SLC22A5, GYG2, SLC13A1, MBL1P, ADISSP, STK3, MMP16, FLT3LG, ST8SIA3, DNAJC6, CFLAR, NECAB3, WAS, DEFA4, TMEM140, EN1, PTTG2, MYO1B, SLC12A4, P2RY4, HDLBP, CRHR1, SRCAP, SH3BP2,
ZBTB22, SH3PXD2A, FCMR, CACNB3, PAPSS2, ZFHX2, LMOD1, CDH1, SIGLEC8, CPTP, REPS1, MYO6, TRGV5, CSHL1, FBXL18, H2AC16, FCAR, HUWE1, LPAR1, PKP3, DHRS9, TBX10, P2RY6, NPM3, LPP,
PBX2, ZNF124, ARHGAP6, LDHC, TFF2, ZC3H7B, CA1, TMEM212, CEACAM5, OASL, AHDC1, SLC35E2A, RAC3, PCK1, VAMP2, PNMA8A, MAP3K6, RPL10L, NEUROD1, CALML3, CGA, LIMCH1, CD47, SH3BP1, PPP1R26,
FAM3A, ANKMY1, CORO1B, KLF3, ARSD, CA9, OR1D2, SYDE1, FADS3, RBM5, ATXN2L, RAB5C, KCNN1, ANKRD7, IZUMO4, AP2B1, KCNE2, RPGRIP1L, PSG11, LY6G6C, CARD10, NRCAM, RUNX1, WDR25

Decreased expression (97):
- GATC (glutamyl-tRNA amidotransferase subunit C)
- GSTCD (glutathione S-transferase C-terminal domain containing)
- CDR2L (cerebellar degeneration related protein 2 like)
- DBF4B (DBF4B-CDC7 kinase regulatory subunit)
- WDR62 (WD repeat domain 62)
- ZNF654 (zinc finger protein 654)
- ERN2 (endoplasmic reticulum to nucleus signaling 2)
- R3HCC1L (R3H domain and coiled-coil containing 1 like)
- GAR1 (GAR1 ribonucleoprotein)
- LRP5 (LDL receptor related protein 5)
- NFE2L3 (NFE2 like bZIP transcription factor 3)
- NEAT1 (nuclear paraspeckle assembly transcript 1)
- PMVK (phosphomevalonate kinase)
- TPM4 (tropomyosin 4)
- KLHL28 (kelch like family member 28)
- HELLS (helicase, lymphoid specific)
- MIR22HG (MIR22 host gene)
- ZNF345 (zinc finger protein 345)
- PRKAG1 (protein kinase AMP-activated non-catalytic subunit gamma 1)
- VNN2 (vanin 2)
- MBTD1 (mbt domain containing 1)
- GUSBP3 (GUSB pseudogene 3)
- SH2D3C (SH2 domain containing 3C)
- ANP32A-IT1 (ANP32A intronic transcript 1)
- METTL8 (methyltransferase 8, tRNA N3-cytidine)
- BTK (Bruton tyrosine kinase)
- TIMM50 (translocase of inner mitochondrial membrane 50)
- BANK1 (B cell scaffold protein with ankyrin repeats 1)
- ZNF426 (zinc finger protein 426)
- ACTR8 (actin related protein 8)
- MED18 (mediator complex subunit 18)
- WHR1 (winged helix repair factor 1)
- PPDPF (pancreatic progenitor cell differentiation and proliferation factor)
- BAX (BCL2 associated X, apoptosis regulator)
- CEP295 (centrosomal protein 295)
- DHX38 (DEAH-box helicase 38)
- ZNF160 (zinc finger protein 160)
- DHRS11 (dehydrogenase/reductase 11)
- RFXAP (regulatory factor X associated protein)
- METTL2B (methyltransferase 2B, tRNA N3-cytidine)
- HACD3 (3-hydroxyacyl-CoA dehydratase 3)
- STAG3L1 (STAG3 cohesin complex component like 1 (pseudogene))
- CPPED1 (calcineurin like phosphoesterase domain containing 1)
- LZTS3 (leucine zipper tumor suppressor family member 3)
- CES3 (carboxylesterase 3)
- CBL (Cbl proto-oncogene)
- ZNF264 (zinc finger protein 264)
- SNAPC2 (small nuclear RNA activating complex polypeptide 2)
- XPNPEP3 (X-prolyl aminopeptidase 3)
- ZNF768 (zinc finger protein 768)
- XRCC2 (X-ray repair cross complementing 2)
- MYBBP1A (MYB binding protein 1a)
- ZC4H2 (zinc finger C4H2-type containing)
- OR7E47P (olfactory receptor family 7 subfamily E member 47 pseudogene)
- H1-4 (H1.4 linker histone, cluster member)
- HIRA (histone cell cycle regulator)
- RNFT1 (ring finger protein, transmembrane 1)
- RNF125 (ring finger protein 125)
- MPHOSPH8 (M-phase phosphoprotein 8)
- CHRNA5 (cholinergic receptor nicotinic alpha 5 subunit)
- SDF2L1 (stromal cell derived factor 2 like 1)
- GINS4 (GINS complex subunit 4)
- U2AF1 (U2 small nuclear RNA auxiliary factor 1)
- PPM1E (protein phosphatase, Mg2+/Mn2+ dependent 1E)
- GANAB (glucosidase II alpha subunit)
- RNF122 (ring finger protein 122)
- ZNF721 (zinc finger protein 721)
- NAA15 (N-alpha-acetyltransferase 15, NatA auxiliary subunit)
- TPST1 (tyrosylprotein sulfotransferase 1)
- POLR2J2 (RNA polymerase II subunit J2)
- C8orf44 (chromosome 8 putative open reading frame 44)
- LRRC37A3 (leucine rich repeat containing 37 member A3)
- APOO (apolipoprotein O)
- STX11 (syntaxin 11)
- SUZ12P1 (SUZ12 pseudogene 1)
- FLCN (folliculin)
- CDK6 (cyclin dependent kinase 6)
- PRRG4 (proline rich and Gla domain 4)
- TEP1 (telomerase associated protein 1)
- FADD (Fas associated via death domain)
- PLEKHA2 (pleckstrin homology domain containing A2)
- CXCR2 (C-X-C motif chemokine receptor 2)
- ZFYVE21 (zinc finger FYVE-type containing 21)
- MEGF8 (multiple EGF like domains 8)
- ABHD18 (abhydrolase domain containing 18)
- ZNF652 (zinc finger protein 652)
- C8ORF60
- STK16 (serine/threonine kinase 16)
- NCAPG2 (non-SMC condensin II complex subunit G2)
- ZW10 (zw10 kinetochore protein)
- RCAN3 (regulator of calcineurin 3)
- RPP14 (ribonuclease P/MRP subunit p14)
- TRMT2B (tRNA methyltransferase 2B)
- MBTPS2 (membrane bound transcription factor peptidase, site 2)
- PNOC (prepronociceptin)
- LOC100287590
- GTF2H3 (general transcription factor IIH subunit 3)
